# Levofloxacin-739 mg/kg in Water-Rat-Kidney-1d

Organism: Rattus norvegicus
Source: Enrichr library DrugMatrix
Set type: genes differentially expressed in rat or human cells and tissues after a compound
Resource: https://ntp.niehs.nih.gov/drugmatrix/

Up-regulated or higher (400):
Aadat, Aard, Abhd14b, Abhd17c, Abtb2, Acadm, Acox1, Acsm2, Acta2, Adh1c, Adi1, Adss2, Agrn, Aifm1, Ak4, Alad, Aldh6a1, Anp32e, Anpep, Apbb2, Apcs, Apoo, Arf4, Arf5, Arid2,
Atad1, Atp1a3, Atp1b3, Atp5f1a, Atp5f1d, Atp5mc2, Atp5mc3, Atp5pb, Atp5po, Atp6ap2, Atp6v0e2, Atp6v1a, Barhl1, Bckdk, Bdh2, Bkgd, Bri3, Btf3, Bzw1, C10h5orf15, C1qbp, C1qc, Calm2, Calm3, Calml4,
Canx, Ccdc47, Ccdc80, Ccn2, Ccni, Cd63, Cd74, Cdh1, Cdo1, Ceacam9, Cela1, Ces1c, Chd1l, Chpt1, Chrna1, Ciapin1, Cib1, Cisd1, Cltc, Cmpk1, Cndp1, Cnn3, Cnpy3, Coa5, Comt,
Copa, Copb2, Coprs, Cops9, Cotl1, Cox18, Cox5a, Cpeb4, Cpq, Cpt1a, Creld2, Crtap, Crym, Cryz, Csrp1, Cstb, Ctbp1, Cth, Ctsc, Ctsd, Cux1-ps1, Cyb5a, Cycs, Cyp1a1, Cyp4a8,
Cyp4b1, Dazap1, Dcph1, Ddx27, Decr1, Degs1, Depp1, Dhtkd1, Dio1, Dmgdh, Dnaja2, Dohh, Dpp4, Dstn, Dusp2, Dusp3, Dusp7, Echs1, Eci3, Egf, Ehhadh, Eif4g2, Emc3, Epcam, Ephx1,
Ethe1, Etnk1, Ezr, F3, Fblim1, Fbxl5, Fbxo9, Fh, Fmo1, Fmo3, Folr1, Fundc1, G6pc1, Gadd45a, Gal, Galnt11, Gatm, Gclc, Gdi2, Gnb1, Gosr1, Gpha2, Gpm6a, Gpx3, Gstp1,
Gstt3, Guk1, Hacl1, Hadh, Hao2, Hcfc1r1, Herpud1, Hfe, Hibadh, Higd2a, Hmgn1, Hnrnpf, Hoxa1, Hprt1, Hsbp1, Hsf1, Iah1, Idh3g, Il2rb, Il33, Immt, Inpp5b, Ivns1abp, Kcna2, Kctd6,
Kdelr1, Kgd4, Kiaa1191, Pnp, Kmo, Lage3, Lamp1, Lamtor1, Ldha, Ldhb, Lmcd1, LOC103690178, LOC120102456, LOC685548, LOC690109, Lrpap1, Lypla2, Lyplal1, Macir, Maf1, Manf, Marchf6, Mccc1, Mgat1, Mgp,
Micos10, Minpp1, Mllt6, Mpc1, Mpst, Mrfap1, Mrpl17, Mrps14, Mrps35, Mrps5, Mrps9, Msh2, Msrb1, Mtch2, Mtmr6, Muc17, Myo9a, Nap1l4, Nat8f3, Ndel1, Ndfip1, Ndrg1, Ndst1, Ndufa3, Ndufs7,
Nfe2l2, Nherf1, Nipsnap1, Nit1, Nit2, Nme1, Npc2, Nptxr, Nr0b2, Nudt21, Nudt4, Olr1, P4hb, Pabir1, Pah, Parp2, Pawr, Pbld1, Pcbp1, Pck1, Pdk2, Pecr, Per1, Perp, Pgam1,
Pgap6, Pgk1, Pgrmc1, Phb2, Plac8, Plau, Plekha1, Plekhb2, Plpbp, Pls3, Pmvk, Pnpla2, Pole4, Ppcs, Ppfia4, Ppm1b, Ppp1cc, Ppp2ca, Ppp2r1b, Prdx1, Proc, Prph2, Prpsap2, Prr3, Psat1,
Psma1, Psmd2, Psmd3, Psme3, Tep1, Ptgr2, Pttg1ip, Pycr2, Pyroxd2, Rab11a, Rab11b, Rack1, Rad23b, Rbm39, Rheb, Rhoa, Rida, Rin2, Rita1, Rmdn3, Rnasek, Rnf181, Rnf19a, Rnf5, Rpl29,
Rpl6, Rps8, Rraga, Rrp1, Rrp7a, RT1-Da, S100b, Samd4b, Sap30bp, Sccpdh, Scoc, Scrn2, Sdcbp, Sec11a, Sec31a, Selenof, Selenop, Serp1, Setd1a, Sf3b2, Sfr1, Slc19a1, Slc22a5, Slc25a10, Slc25a25,
Slc25a3, Slc25a33, Slc27a2, Slc37a4, Slc3a1, Slc48a1, Slc6a18, Slc7a12, Slc7a7, Slco1a1, Slk, Smad4, Smad5, Smim14, Smpd1, Snw1, Snx3, Snx5, Sod1, Spcs3, Spp2, Sptbn1, Srsf5, Sstr2, Stard7,
Stmp1, Sub1, Suclg1, Sult1c2a, Sumo3, Sypl1, Taf11l1, Taldo1, Tardbp, Tceal9, Tdp1, Thada, Tln2, Tmbim6, Tmed2, Tmem126a, Tmem252, Tmem50b, Tmlhe, Tmt1a, Tnfsf12, Tns1, Tomm22, Tpm4, Tpt1,
Tram1, Trim28, Tsc22d1, Tsc22d3, Ttc1, Txn1, Txnip, Ubqln1, Ugdh, Umod, Unc5a, Uso1, Usp5, Usp8, Vamp2, Vmp1, Vps29, Vps51, Wbp2, Wdr1, Wdr83os, Wls, Zfp354a, Zfp36, Zfp638

Down-regulated or lower (200):
Camk2n1, Gsta2, Fxyd2, Marcks, Tnc, Dapk1, Tmed9, Rps19, Cops4, Spop, Pank4, Hrg, Sod2, Anxa1, Prodh2, Acp2, Fth1, Galnt2, Rbis, Slc22a12, Mxd4, Nf1, Prelid1, Rbbp7, Uqcc2,
Rps15, Lrp2, Akr1b1, Hspe1, Rnls, Tubb4b, Lamp2, Emc10, Ddx6, Tmed7, Ybx1, Tmem263, Tagln2, Tmem50a, Ran, Cpd, Add3, Fbln5, Tpm2, Pts, Tgoln2, Rpl10, Tcp1, Glod5, Hmga2,
Nid2, Wsb2, Igfbp5, Cdkn1c, Slc4a4, Atp1b1, Alcam, Med1, Rpl10a, Kank1, Tnpo3, Acot9, Chchd3, Laptm4b, Amfr, Clic2, Csde1, Sdhd, Lzts2, Dgkg, Psmb3, Slc25a30, Creg1, Ints13, Rpp14,
Pcolce, Akr1a1, Ahdc1, Lman1, Coro1b, Park7, Hand1, Mrpl18, Tmem176a, Ldhal1, Mrpl16, Prph, Tacr1, Trappc5, Osgin1, Nrep, Diaph1, Cmbl, Vdac2, C5h1orf210, Hddc2, Atp5mc1, Uqcrh, Popdc2, Sars1,
Flna, Ndufb7, Stmn1, Stt3b, Uty, Gchfr, Tsc22d4, Fyttd1, Ncoa1, Mrpl43, Tagln, Use1, Rpl32, Rps17, Psmc2, Cltrn, Retsat, Bsg, Rpl23, Cdc50a, Nfib, Rps3a, Adora3, Glul, Msl2,
Urod, Ccnt2, Abcc1, Acaa2, Sdhb, Trappc6a, Tff3, Apoe, Dnajc15, Sertad2, Id2, Ppp1r1a, Zfand6, Cxxc5, Kdm5b, Rpl12, Cxcl12, Zfp36l1, Hspa8, Nme2, Sparc, Ndufb8, Psmb7, Espn, Rps6,
Pdpk1, Gda, Map3k12, Dcn, Pitpnb, Ankrd10, Dis3l, Cox7b, Atp2b1, Rnaset2, Son, Tmem256, Wbp1l, Inhbe, Gpr21, Defb1, Dnpep, Mrpl45, Capn15, Plpp3, Abcc4, Bola1, Tmem97, Rpsa, Fst,
C13h1orf116, Ndufs2, Pdgfa, Mpp1, Rpl39, Nlgn2, Selenow, Fahd2a, Ndufb10, Cdk19, Secisbp2l, Bckdhb, Ndufv2, Psma4, Erp29, Irf2bpl, Acsl4, Banf1, Dus1l, Eps8, Gsta3, Hip1, Capn1, Ddc, Fgf9
